Organism: Homo sapiens
Source: Enrichr library L1000 Kinase and GPCR Perturbations
Set type: genes differentially expressed after knockdown, knockout, mutation or overexpression of the named gene
Resource: https://clue.io/

Up-regulated or higher (300):
SOX11, IFNA10, WRNIP1, ZNF638, COL4A3, TFB2M, MNMIP1, CYB561, PRAMEF11, KDM6B, CFAP74, TTTY2, GRM2, RPL15, PDGFB, SPAG11A, POLR1B, ADAMTS5, STAU2, SCAND2P, CYTH3, LAMB3, DUX4L8, ULK4, ANKZF1,
ASCC3, ZBBX, SGSM2, C22orf31, INSL6, APOL5, CFAP43, PPP2R1A, HSPA6, KCNMB4, FSHB, KLK15, HRC, TBC1D22A, CEMP1, PHLDB1, CHRM5, IKZF1, ZNF835, SNAPC3, CLEC3B, POLI, EFHC2, RBM25, RPS14,
P2RY4, GPATCH8, HSD17B7, MAP3K13, GJC2, PSORS1C1, SND1, MTUS2, VPS52, UTY, TRMO, H4C4, RPLP2, FOXJ3, RPL7, ITGB4, IFNB1, FLJ20712, SLC35F2, IL3, GCC1, MEFV, RPL28, KIAA0319L, GPR37L1,
ZIC4, RPL7A, CCR8, TTC38, KXD1, TRIP11, MAP2K5, QARS, ELL2, LINC02249, TPGS2, DCAF7, GIGYF2, NSUN7, SCUBE3, SIRT3, UBE2D2, PDE7B, CD5, LRRC8D, KRT37, GRIA3, ADH1A, AIRE, INTS3,
FGF16, TACR3, PTCD2, SMG8, OR10H1, HCRTR1, HLA-DOA, DIP2A, RRP12, EFNB1, ARR3, COQ4, GPRASP3, KCNMA1, MAPKAPK2, SULT4A1, RBMX, BMP10, OPN1SW, ZNRF4, BTBD8, PCCA, ST3GAL5, BTN3A1, CCDC30,
CAAP1, KRT76, SMIM14, EGR2, ADAMTS13, BTN1A1, TAAR5, WHR1, BTN2A2, FKBP14, TARS2, CXCR5, KRT38, LSM6, DGCR6L, PRR34, ZNF160, CBL, PRRG3, HMGN2, TEX11, DCTPP1, NPDC1, TNXB, DPH5,
GPR12, RIPOR2, ENY2, PLS1, SUZ12P1, OR7E19P, DHCR7, WNT8B, PBLD, GATD3, RB1CC1, NAALAD2, TRIM46, ANGEL1, ATF1, COLQ, MC5R, DNAJC4, ERBB4, TUT7, RPL35A, MED7, H2AC25, LIAS, GRK2,
MYLK, ERC2-IT1, HIP1, METTL25B, PHKG1, B4GALT7, TM9SF2, CHML, CRHR2, CNOT8, KIAA0753, LUZP4, PROP1, SHC1, MRPS7, RACK1, GJB3, UTP25, NR1H3, SMG7-AS1, GJA9, FOXI1, LOC730227, KCNJ4, RBFA,
MAGEA8, ABL1, PRELP, SYDE1, BCL10, JAK3, ALG12, ZBTB7B, PIGV, TMEM94, CPT2, CPVL, IFNA21, OR2B6, EDEM2, SLC1A4, FGF22, B3GALT1, ADRA1A, FOXE3, NDST3, CD22, FOXD2, TTTY15, OTUD4,
AGFG1, ZNF764, ZC3H7B, AGL, CYP1A1, CACFD1, HLCS, SIRT5, FLJ11710, IFT27, TIGD6, ADPRH, CROCCP3, PKIG, SLC19A4P, SAYSD1, LOC57399, TSC22D3, POM121L2, USP9Y, E2F2, ATG10, MAMLD1, TAPT1, KPLCE,
PRX, ABCB4, YIPF4, SLC5A4, PRY, CMKLR1, CCL16, RBMX2, RDH8, HPR, RPP25, HLA-F-AS1, CANT1, NENF, TF, ATP5F1D, KCNB2, MMP16, MOG, CHST5, RPL37, LCN1, PEX16, RASSF7, IPPK,
WNT6, PHF20, ZNF197, OMG, BPY2, WDR59, DGKI, ATP4B, TWNK, MAPKAPK5-AS1, CACNA1I, LAGE3, BTN2A3P, INSRR, TMCO6, RPS6KA6, DMTF1, COL1A1, NEUROD6, RPS13, RPS3A, SERPINA3, PRKN, EAPP, PIGC

Down-regulated or lower (300):
ABCF2, ACTN1, ADRB3, AGBL5, AGFG2, ALDOA, ALX4, ANKS1B, APBB3, API5, ARFIP2, ASMTL-AS1, ATF5, ATMIN, ATXN7L1, BCL2L1, BEST2, BHMT, BIRC5, BLCAP, BMP4, BRAP, BRDT, BRIP1, BSCL2,
BUB1, C2CD5, C8A, CACYBP, CAMK4, CAPN11, CBARP, CCDC25, CCDC81, CCDC86, CCNB1, CD40LG, CD44, CDC20, CDC25A, CDC25B, CENPN, CEP104, CGGBP1, CHAF1A, CLCNKB, CLIC4, CLPTM1, CNGB1, CNTFR,
CNTLN, COA1, COPB2, CPQ, CPSF1, CRYBA2, CRYGB, CSRP1, CT62, CTNS, CTSE, CYLC1, CYP2A7P1, CYP2U1, DCTN1, DCTN5, DGCR8, DHDDS, DIP2C, DIRAS2, DLD, DOCK10, DRAP1, DSTYK, DUSP14,
DUSP3, EEIG1, EIF5, ELAC1, ELK4, EMX1, EPB42, EPM2A, EPN1, EXOC7, EZH2, F2RL3, FAM20B, FBXO7, FILIP1L, FOXM1, FPGS, FSCN3, FTL, FXR2, GABRR1, GALR2, GAN, GATA3, GDAP2,
GDF11, GDNF, GMEB1, GNA11, GNPDA1, GPR161, GPR25, GRK3, GRK4, GRM1, GSN-AS1, GSPT1, GTF2IRD1, GTSE1, H2AC15, H3C3, HACD3, HARS1, HECTD4, HGFAC, HIF1A, HLA-DRB4, HMGXB4, HSBP1, HSPA12A,
HSPB1, HUNK, ID2B, IFNA6, IFRD2, IKZF2, ILK, ILRUN, INCENP, ITGB8, JMJD6, KAT7, KCNAB3, KCNC4, KCNH4, KDM1A, KLHL1, KLHL20, KPNA1, LBR, LIMK2, LMO4, LOC400084, LOC646934, LRRC19,
MAGOH2P, MAPK13, MAPK4, MARCHF3, MAST2, MFSD1, MGAT5, MICB, MIF, MIP, MKLN1, MLX, MMP27, MOSPD2, MPIG6B, MTMR12, MTNR1B, MTOR, N4BP2L1, NAT8B, NCAPH2, NEU3, NMUR1, NOL10, NOP56,
NSDHL, NTN1, NTN3, NUP160, NUP85, NUP88, OPRM1, OR10C1, OVOL1, P3H1, P4HB, PAX1, PAX5, PCBD1, PCDHA2, PCDHA5, PCDHB1, PCNA, PCNX1, PFDN1, PGK2, PGP, PICALM, PIN1P1, PKD1,
PLEKHH3, PMS2P4, POU3F4, PPIP5K1, PPT2, PREB, PRKAA2, PRO2964, PSMD9, PSTPIP2, RAB1B, RAB23, RAD51, RBM19, RBM34, RFNG, RPP30, RPS27, RUNX3, RXFP3, SAXO6, SBNO1, SCN11A, SCYL3, SDF4,
SDHB, SEC63, SENP3, SENP5, SH3GL1, SH3GLB1, SHANK1, SHARPIN, SIRT7, SLC22A2, SLC25A4, SLC26A6, SLC38A12, SLC5A6, SLN, SMARCE1, SMIM2, SNAP91, SNX19, SOCS6, SOX30, SP1, SPAG7, SPATA1, SS18L1,
SSTR1, STEAP3, STRAP, STRN, STRN4, SUPT20H, TAF5, TAOK2, TAS2R14, TBCE, TCL6, TGFBRAP1, THAP3, TIMCC, TIMELESS, TIMM23, TKTL1, TLL2, TNK2, TOP3A, TOX, TPO, TPSAB1, TPSB2, TRAFD1,
TRAIP, TREH, TRGV5, TRHDE, TRMU, TROAP, TRPC3, TSR3, UBIAD1, ULBP1, USP39, UVRAG, YY1, ZBTB17, ZCCHC4, ZMYM4, ZNF154, ZNF222, ZNF267, ZNF576, ZNF654, ZNF696, ZNF771, ZNF79, ZNF821

Gene set: MTOR knockdown 96h HT29
